CRCGN014_HEPG2_24H:O04
Homo sapiens, Harmonizome dataset Carcinogenome Chemical Perturbation Carcinogenicity Signatures

dehydroepiandrosterone 40.0 um perturbation at 24 h in HEPG2 (Carcinogenome)

Set type: small molecule perturbation
Association: gene-small molecule perturbation associations by differential expression of gene following small molecule perturbation
Measurement: gene expression by L1000 assay

Increased expression (20):
ABCC5 NOTCH1 P4HTM KCNK1 MAST2 ALDOC MYLK GPER1 PPARG GDPD5 STIMATE CHN1 SATB1 NUP133 GSTZ1 TIMM22 NSDHL DDX10 PRR15L SLC27A3

Decreased expression (30):
ST6GALNAC2, LDHD, DNAJA3, TLR4, ADI1, PCNA, PCCB, ZDHHC6, KDM3A, DUSP6, PPP2R3C, CCDC86, ABL1, TARBP1, IARS2, CNDP2, CCNB2, NGRN, CCNB1, HEATR1, GIMAP4, VNN2, RGS2, SNX11, HMOX2,
EGF, RXRG, EDN1, OXA1L, TRIB3
